Etoposide-125 uM in DMSO-Rat-Primary rat hepatocytes-0.67d
Rattus norvegicus, Enrichr library DrugMatrix

Set type: genes differentially expressed in rat or human cells and tissues after a compound
Resource: https://ntp.niehs.nih.gov/drugmatrix/

Up-regulated or higher (299):
Abcb11, Abhd2, Acaa2, Acads, Acot9, Adam15, Adora3, Adtrp, Ahcy, Ak3, Akap4, Akr1a1, Akr1c14, Akr7a3, Aldh16a1, Aldh3a2, Alg5, Anp32a, Anxa5, Ap3m1, Apoa2, Apoc1, Arf4, Arfgef1, Arl6ip5,
Armc10, Atad1, Atosb, Atp5f1a, Atp5mc3, Bag3, Banf1, Baz1b, Bin1, Bsg, C13h1orf115, C3, C4bpa, C9, Cacybp, Canx, Ccn2, Ccng1, Cd2ap, Cdh1, Cdkn1a, Cept1, Cfi, Chmp5, Chst10,
Cks2, Clcc1, Clta, Cmbl, Cnp, Cnppd1, Cog3, Copa, Copb2, Copg1, Cops4, Coq4, Cp, Cpq, Crot, Ctbp1, Cth, Ctsf, Cul3, Cxcl1, Cxcl11, Cxcl16, Cyb5a, Cycs, Cyp1a2,
Cyp2c22, Cyp3a23-3a1, Dcakd, Dctn5, Ddi2, Ddx1, Dnpep, Dohh, Dram2, Dstn, Dusp2, Dusp22, Echs1, Eef1b2, Eif4a1, Eif4e2, Emc10, Ephx1, Etf1, Fads1, Fahd2a, Fat1, Fetub, Fth1, G3bp2,
Gclc, Gdi2, Gfer, Glod5, Glul, Gnai3, Golga7, Gpat4, Gspt1, Gstp1, Gypc, Hadh, Hao2, Hcfc1r1, Hmga2, Hmgn1, Hnrnpa1, Hnrnpf, Hnrnpk, Hprt1, Hsd3b7, Hspa8, Iars1, Ibsp, Icam1,
Ing4, Inhbe, Irf7, Itgb1, Itih4, Kcna2, Kdelr1, Lamp2, Lcn2, Ldha, Ldhal1, LOC120102456, Lsr, Lurap1l, Lypla2, Mal2, Manba, Mapk6, Mfge8, Mgat3, Mgst1, Minpp1, Mkln1, Mpp1, Mrpl16,
Mrps23, Mrps5, Msmo1, Msrb1, Mterf4, Mtus1, Myadm, Myh9, Nek9, Ninj1, Nipsnap3a, Nlgn2, Nptxr, Nr1h3, Osgin1, P4hb, Pabir1, Pacc1, Pcbp1, Pccb, Pecr, Perp, Pfdn1, Pgap6, Pgk1,
Pgrmc1, Pi4ka, Pigr, Pkdcc, Pkp2, Plat, Plbd2, Plg, Plk2, Pmvk, Pnpla2, Pon1, Pon2, Popdc2, Ppm1b, Ppp1cb, Ppp2ca, Prdx1, Prkci, Proc, Psma1, Psmb10, Psmb7, Psmd13, Psmd5,
Psme2, Psme3, Psme4, Ptgr1, Ptprj, Ran, Rarres2, Rbbp7, Rbm10, Rexo2, Rhoa, Rnf10, Rnf130, Rnh1, Rpl10, Rpl23, Rps15, Rps19, Rrp7a, Rsad2, Sc5d, Scamp2, Sdcbp, Sdhb, Sec22b,
Selenbp1, Selenof, Selenop, Serp1, Serpina3c, Serpina3m, Serpina3n, Sertad1, Sf3b2, Sft2d2, Skap2, Skic8, Slc2a2, Slc2a9, Slc38a3, Slc40a1, Slc4a4, Smim14, Sms, Snw1, Sorbs2, Sox4, Srsf11, Srsf5, Stap2,
Stat3, Sypl1, Tacr1, Tagln2, Taldo1, Tars1, Tbca, Tceal8, Tcp1, Tfrc, Timm13, Tm4sf4, Tm9sf2, Tmem128, Tmem176a, Tmem205, Tmem222, Tmem256, Tpm4, Tpp1, Tram1, Trap1, Trim28, Tsen34, Tsku,
Tubb4b, Tubb5, Txn1, U2surp-ps1, Ube2g2, Ube2j2, Ube2l6, Ubl3, Ubqln1, Ugdh, Uso1, Usp18, Usp5, Vdac2, Vdac3, Vkorc1, Vmp1, Vps36, Vps51, Wdr83os, Wsb2, Yme1l1, Ywhah, Zfp688

Down-regulated or lower (301):
Lrrfip2, Rpl12, Ndufa3, Bex3, Csgalnact2, Bola1, Enpp3, Paics, Purb, Pdcd6ip, Snrpel1, Dsp, Raly, Hdhd5, Ndufaf8, Lmbrd1, Irak1, Renbp, Bri3, Dnajc15, Scp2, Psmb3, Ccnl1, Itm2c, Dnajc24,
Npc2, Rbm8a, Kansl2, Cdc50a, Azgp1, Esd, Churc1, Eif2s2, Cuta, Rnf19a, Mrps35, C1s, Ostf1, Rraga, Rnls, LOC494529, Atp5f1c, Mgmt, Fabp1, Dennd6a, Kdelr2, Acad8, Atp6ap2, Pnp, Grk2,
Tmem43, Grhpr, Lsm5, Serping1, Sod1, Sult1a1, Creld2, Smim26, Nsa2, Wdfy1, Apoe, Trpm7, Bzw1, Fkbp1a, Cfl1, Bax, Cebpd, Ebpl, RGD1564906, Rps5, Ndufb11, Ppif, Gstm1, Tceal9, Dynll1,
Psmd2, Cd302, Nup37, Pqbp1, Mfn2, Timm23, Ndufb8, Rab11a, Orm1, Apoa1, Tmem14c, Xylb, Utp3, Gadd45gip1, Clk2, Fam98a, Pfdn2, Rpl32, Bckdhb, Timm8a1, Desi2, Xpo1, Adora1, Unc50, Eif5,
Nme2, Ftcd, Pgam1, Grpel1, Flna, Ap2m1, Stt3b, Cisd3, Cd276, Sdf2l1, Gadd45a, C1h11orf98, Ddx50, Fam216a, Uqcrc2, Ube2r2, Appbp2, Jagn1, Macroh2a1, Cdv3l1, Pdia3, Nop58, C1qbp, Rasa1, Hp,
Pnrc1, Naxe, Mpc1, Mtarc2, Pdrg1, Fam32a, Clns1a, Odf2, LOC120101643, Enpep, Sh3bgr, Eef1g, Gnb1, Cisd1, Slc31a2, Elovl1, Ca3, Timcc, Prelid1, Sec11a, Cyp2e1, Nubp1, Dmac1, Hspbp1, Egln1,
Cops9, Psmd6, Trak2, Serpina10, Uqcrh, Comtd1, Psma6, Vps29, S100a16, Ccdc43, Pdlim1, Btg3, Cox7a2l, Fez2, Rnaset2, Wdr12, Asgr1, Fam162a, Gsta2, Maml3, Atp6v1c1, Ppa1, Pgap2, Comt, Tgm2,
Rpl35a, Prkd2, Mmp14, Rps17, Galnt2, Psme1, Abhd17c, Slc25a3, Atf3, Tmem254, Cyp2c11, Tmed10, Manf, Mrps28, Tmed9, Stk10, Dpm2, Xpo7, Rps20, Cyp2c6, Arih1, Bms1, Fam120a, Ube2f, Cd14,
Rpl29, Tecpr1, Erp29, Rack1, Cr1l, Nqo1, Eif3h, Mdh2, Ufsp2, Polr2g, Rps10, Atp6v0b, RGD1561181, Jtb, Urod, RGD1565157, Fam111a, Ntmt1, Selenoh, Ephx2, Fkbp11, Pfdn5, Spp2, Cdc42, Rps8,
Emc3, Dot1l, Tpt1, Clu, Nptn, Creg1, Itpa, Sod2, Man2c1, Rheb, Zfp36l1, Cox5a, Atp5mc2, Yipf5, Pigu, Atp5mf, Mast4, Lamtor1, Pum3, Ndufb7, Itih3, Gtf2b, Rsl1d1, Mrps30, Atp5pb,
Eef1e1, Rps3a, Cyp1a1, Nob1, Fnbp4, Gc, Prdx2, Mrpl27, Polr1h, Gbe1, Cdh17, Cyp51, Btf3, Tmem50a, Mrpl17, Eif4ebp1, Fcgrt, Hspe1, Sumo3, Pole4, Atp6v1f, Trappc6a, Ajuba, Dync1i2, Urah,
Acta1, Ndufa5, Shmt2, Alb, Nedd8, Mrpl28, Rpl21, Lrp2, Acta2, Psmc1, Atp5po, Cxcl9, Ang, Tmbim6, Ypel3, Yrdc, Rps11, Hspa5, Pts, Esam, Tmod3, Parp16, Gripap1, Guk1, Parp2,
Sub1
